Organism: Homo sapiens
Source: Enrichr library LINCS L1000 Chem Pert
Set type: genes differentially expressed after treatment with a drug or compound
Resource: https://clue.io/

Up-regulated or higher (74):
- SLC43A3 (solute carrier family 43 member 3)
- MT1H (metallothionein 1H)
- CDC25A (cell division cycle 25A)
- ZMAT3 (zinc finger matrin-type 3)
- MT1E (metallothionein 1E)
- APOD (apolipoprotein D)
- NGRN (neugrin, neurite outgrowth associated)
- ETS2 (ETS proto-oncogene 2, transcription factor)
- FHL2 (four and a half LIM domains 2)
- KLHL21 (kelch like family member 21)
- IGL (immunoglobulin lambda locus)
- PBX3 (PBX homeobox 3)
- UAP1 (UDP-N-acetylglucosamine pyrophosphorylase 1)
- MT1G (metallothionein 1G)
- NR4A3 (nuclear receptor subfamily 4 group A member 3)
- ZW10 (zw10 kinetochore protein)
- ATF3 (activating transcription factor 3)
- EGR1 (early growth response 1)
- FOSL1 (FOS like 1, AP-1 transcription factor subunit)
- BMP4 (bone morphogenetic protein 4)
- MMP9 (matrix metallopeptidase 9)
- IER5 (immediate early response 5)
- DUSP7 (dual specificity phosphatase 7)
- H2BC7 (H2B clustered histone 7)
- EPHA2 (EPH receptor A2)
- GAL (galanin and GMAP prepropeptide)
- PLAC8 (placenta associated 8)
- INPP1 (inositol polyphosphate-1-phosphatase)
- LMO3 (LIM domain only 3)
- XIST (X inactive specific transcript)
- ADRB2 (adrenoceptor beta 2)
- FAS (Fas cell surface death receptor)
- H2BC12 (H2B clustered histone 12)
- HSPA4L (heat shock protein family A (Hsp70) member 4 like)
- SERPINB2 (serpin family B member 2)
- H2BC9 (H2B clustered histone 9)
- SESN1 (sestrin 1)
- CCN2 (cellular communication network factor 2)
- MT1F (metallothionein 1F)
- XK (X-linked Kx blood group antigen, Kell and VPS13A binding protein)
- EMP1 (epithelial membrane protein 1)
- GAS6 (growth arrest specific 6)
- H2AC6 (H2A clustered histone 6)
- H2BC12L (H2B clustered histone 12 like)
- GPRC5A (G protein-coupled receptor class C group 5 member A)
- CLTB (clathrin light chain B)
- TPM1 (tropomyosin 1)
- PDLIM5 (PDZ and LIM domain 5)
- H2BC5 (H2B clustered histone 5)
- PMAIP1 (phorbol-12-myristate-13-acetate-induced protein 1)
- GADD45B (growth arrest and DNA damage inducible beta)
- FGFR2 (fibroblast growth factor receptor 2)
- RGS2 (regulator of G protein signaling 2)
- CDKN1A (cyclin dependent kinase inhibitor 1A)
- SPRED2 (sprouty related EVH1 domain containing 2)
- IRS2 (insulin receptor substrate 2)
- MYC (MYC proto-oncogene, bHLH transcription factor)
- RPS27L (ribosomal protein S27 like)
- IGF1R (insulin like growth factor 1 receptor)
- OXSR1 (oxidative stress responsive kinase 1)
- SNAI2 (snail family transcriptional repressor 2)
- MT1X (metallothionein 1X)
- CD55 (CD55 molecule (Cromer blood group))
- GREM1 (gremlin 1, DAN family BMP antagonist)
- HMOX1 (heme oxygenase 1)
- SERHL2 (serine hydrolase like 2)
- H2BC6 (H2B clustered histone 6)
- MT1HL1 (metallothionein 1H like 1)
- GADD45A (growth arrest and DNA damage inducible alpha)
- CERS6 (ceramide synthase 6)
- H1-2 (H1.2 linker histone, cluster member)
- TUFT1 (tuftelin 1)
- CCN1 (cellular communication network factor 1)
- SHC1 (SHC adaptor protein 1)

Down-regulated or lower (115):
COL3A1, RPS11, TOP2A, RELN, TFPI2, COL1A2, PLPP2, RNASE4, GATM, NLGN4X, PDGFRA, AKR1C3, HMGA2, COL5A2, PDZK1, ENPP2, NES, GUCY1A1, PACSIN3, UBE2C, SEL1L3, MARCKSL1, EIF1AY, CPM, SNX7,
SLC47A1, GULP1, VCAN, CP, LAMB1, TCN1, ANXA11, TF, SLC1A1, SNX10, LSM2, WWTR1, DYNLT3, PLAT, HOXA5, AKR1C1, ZIC1, SPTSSA, KIT, CXCL6, IFITM2, HSPA1A, PLP1, AQP3, AKR1C2,
TUBB, BNIP3, UBE2A, TP53, CXCL5, TUBA1A, GSTT1, PSD3, CDK1, FKBP10, RAB13, TAPBP, GNAS, MLLT11, IL17RB, EPHX1, APOBEC3G, NRP1, GLRX, SPDEF, NRCAM, SELENOP, CDH19, NDRG2, SLC16A4,
WFDC2, ABCA8, TFPI, IFITM3, TRIB2, NISCH, IDH1, RPS4Y1, CDC42, DEFB1, DDX3Y, CAPN3, APP, MAF, LGALS3BP, FZD7, SPOCK2, SLC16A3, CDC25B, KDM5D, THBS2, ETFB, ARL6IP5, CFI, SERPINA3,
F13A1, ERBB3, NQO1, MVP, AKR1B10, TM4SF1, COL6A1, PGM1, AHR, PI3, SPRR3, DDAH2, DPYSL3, PLTP, SLN

Gene set: LJP009 A375 24H-sunitinib-10
